# Alvespimycin

Organism: Homo sapiens
Source: Enrichr library LINCS L1000 Chem Pert Consensus Sigs
Set type: genes differentially expressed after treatment with a drug or compound
Resource: https://maayanlab.cloud/sigcom-lincs/#/Download

Up-regulated or higher (244):
ABHD4, ACBD3, ACSF2, ADCY9, ADGRG6, ADI1, AFF1, AGAP1, AHSA1, AKAP9, AKR1B1, ARF1, ARMCX1, ASS1, ATG14, ATP2C1, ATP5MC2, ATP6V1A, ATP9A, AURKA, AUTS2, AVPI1, BAD, BAG3, BAZ2B,
BBX, BCAM, C1QA, C1QB, CACYBP, CANX, CAP2, CAPN6, CASP7, CBLB, CCDC28A, CCNB2, CCNG1, CCT4, CD14, CD163, CDH1, CDK7, CGA, CHORDC1, CITED2, CLIC5, COBL, COBLL1, COL2A1,
COL4A5, COL4A6, COPG1, COPZ1, CRIM1, CRTAP, CRYAB, CRYZ, CST3, CXCL13, CXCL9, DDIT3, DDOST, DNAJA1, DNAJB1, DNAJB4, DNAJB9, EFEMP1, EGFL6, EHF, EIF2AK3, EIF2S3, EIF3F, EIF3L, EIF4B,
ELF5, EPCAM, ERBB2, ERGIC3, FAM114A1, FBXL14, FOXJ3, FTH1, FXR1, FZD2, GAB2, GABARAPL1, GABRP, GAS6, GCLC, GFPT1, GLUL, GNE, GOLGB1, GOLPH3L, GPNMB, GTF3C3, HDLBP, HERPUD1, HMGCS1,
HOXB2, HSP90AA1, HSP90AB1, HSP90B1, HSPA1A, HSPA4L, HSPA5, HSPA6, HSPA8, HSPB1, HSPB8, HSPD1, HSPE1, HSPH1, IDO1, JMJD6, JUP, KCNJ2, KDELR1, KIAA0232, KLHDC10, KLHL24, KRT18, KRT19, KRT7,
LAMP5, LETMD1, LITAF, LPAR6, LRPPRC, LTBP2, LXN, LY6E, LZTFL1, MAGEH1, MB, MBOAT7, MFAP5, MINPP1, MLPH, MME, MRPL18, MSMB, MTCH1, MXRA7, MYBPC1, MYL1, MYL2, MYL6B, MYOF,
NEK7, NEU1, NFAT5, NOP53, NOTCH1, NPC2, NRXN3, NUCB2, NUDT9, NUPR1, NXN, OBSL1, OLFML3, OSBPL2, OSER1, P3H2, P4HA2, PCBD1, PCBP2, PCLAF, PDE4DIP, PDHX, PDIA4, PDZD8, PFKM,
PHACTR2, PLK2, PNKP, PNMA8A, POSTN, PPM1H, PRRC1, PSMD10, PTGER4, PTOV1, PTP4A1, PTPRN2, QPRT, RAB17, RARRES1, RBM23, RCN1, RGCC, RGS10, RGS2, RND3, RRBP1, SARAF, SCPEP1, SEL1L,
SERPINH1, SIK1, SLC11A2, SLC25A6, SLC2A3, SLIT2, SMPX, SNX3, SP140L, SPAG7, SPINT2, SPR, ST13, STAT6, STIP1, SULT1A1, SYF2, SYT1, TARP, TBC1D4, TBL1X, TGM2, THUMPD1, TIMP3, TM9SF3,
TMEM97, TNNC1, TNNT1, TOP2A, TP53, TPD52L2, TRIM8, TRIP6, TRMT112, TSPAN13, TSPYL5, TTN, UBE2C, UFL1, USP48, WASL, WFDC2, ZBTB38, ZNF165

Down-regulated or lower (246):
PMEPA1 PDGFRA KRT6B PAQR4 MX2 NQO2 SPRR1B PNMA2 KRT1 MX1 CDC7 PCOLCE2 EREG CCR7 CDC45 COCH AK4 GEM PFKP MGLL CCNE2 PRIM1 MCM4 MCL1 IER3
EMP1 FADD EXO1 OIP5 SCGB2A2 DSCC1 PAFAH1B3 ACADM MARCKSL1 POLD4 MGP FAM216A AMDHD2 SPRR1A EGR3 SFN PITPNC1 RAD51 ANXA5 MCM10 SRSF7 TMOD1 BRCA1 HES1 SERPINE2
TIPARP ISG15 PLAT CDCA4 UPP1 VPS37B TXNDC9 PNP INHBA TMEM223 TUBA4A JAG1 PSMC3IP SLC39A4 BIRC3 SLC1A1 IFIT1 KLF10 PHLDA1 PPARG ANKRD10 CDKN1A S100A9 PTPRZ1 NMU
TIMP4 RNASEH2A KYNU TKTL1 CNIH4 SMAD1 PMS1 CSPG5 RMI1 GAP43 F3 ALOX5 F2RL1 APPBP2 PLAU APOLD1 BHLHE40 IL1R1 RXYLT1 LCMT2 KRCC1 CD9 PDSS1 ADAM19 JPT1
SOX9 GJB3 CST6 METRN WSB2 TIPIN ADM TNFRSF12A GAL ITGAV CALML5 FABP4 MYC GATM LIF TP53I3 PRKCA CDC6 EGLN3 TYRP1 GPM6A HOPX ANXA1 FOSL1 TUBB2B
SPINK5 RELB PPIF TM4SF1 EBP CENPU RPA3 DCT SPRR2B APLP2 VCAN KHDRBS3 ABCC3 ID3 IL13RA2 TNFRSF21 RPS6KA1 ASF1B DUSP7 ID2 SPRY4 TAGLN2 GPM6B RBP1 LSP1
LAGE3 MCM6 FOXG1 TNC CXCL14 ELOVL6 ABLIM1 MAT2A IER2 TPSB2 SOBP KRT10 CRYBG1 FASTKD3 TSPAN5 DPYSL3 PRKD3 MMD PTPN12 ARHGEF40 TMSB15A MCM3 SERPINE1 POLE2 EZH2
RFC5 ELK3 IL2RG HAT1 ATP6V0B HELLS FTSJ1 ZBTB18 GINS4 AKAP12 SERPINB5 CYTH1 TPSAB1 PEA15 DHRS2 FAH CDC25A FABP5 AREG CSTA PPP2R3C POLE GSTA4 NTRK2 CPA3
TFPI2 MRPS16 TIMM8B SLC20A1 GOLGA8A IFI44L NFKBIA MYBL2 IMPA2 GRIA2 CALML3 DTL TRMT61B ID1 ATXN1 TRIM9 GINS2 FABP7 ASPH TUBB2A S100A2 KNTC1 THBD SLC37A4 DUSP6
RFTN1 CRIP1 IL17RB DUOX2 EIF5 RCAN1 LRRC17 JUNB IFI44 PRSS3 ETFB S100A7 BLM OXLD1 TUBB3 SNAI2 TMEM158 TSEN2 TLE1 ALDH1A3 PXMP2
